Organism: Homo sapiens
Source: Enrichr library L1000 Kinase and GPCR Perturbations
Set type: genes differentially expressed after knockdown, knockout, mutation or overexpression of the named gene
Resource: https://clue.io/

Up-regulated or higher (300):
ABL2, ACO2, ACTL7A, ACTR5, ADAM3A, ADAMTS12, ADAP1, ADRB3, AGAP2, AK5, ALPK1, AREG, ARHGEF15, ART1, ASB8, ATP5F1D, ATP6V1B1, ATP6V1E1, AVPR1B, BAZ2A, BCL2, BMPR2, BRIX1, BTF3P11, C19orf73,
CA7, CABP2, CACNA1E, CACNA1F, CACNA1H, CADM3, CAMK2A, CCDC40, CCDC87, CCL25, CD22, CD2BP2, CD68, CDC5L, CDK5, CDKL5, CEACAM21, CEBPZ, CHAT, CHRNA4, CHRND, CHRNE, CHST4, CIITA, CLTCL1,
CMTR1, CNTFR, CRHR1, CRTAC1, CRYBB2, CSNK1G1, CUL4A, CYSLTR1, DAPP1, DGCR2, DIO2, DISC1, DLL3, DMWD, DOT1L, DRICH1, EEF2, EFNB1, EIF1AX, EIF4E2, EIF5A, ELL, EPS15L1, ERC1, ERN1,
ETV6, EWSR1, F11R, FABP3, FAM90A1, FBXL18, FFAR3, FILIP1L, FKBP4, FKBP5, FLT4, FSTL4, G6PC2, GABRD, GAST, GBX1, GDI1, GDNF, GEMIN7, GFOD2, GH2, GHRHR, GKN1, GNAT1, GNRH2,
GPR162, GPR21, GRIK5, GRIN1, GUCY2D, GYPE, H2BC21, H4C7, H6PD, HAMP, HAUS2, HECW1, HHLA1, HMX1, HNRNPK, HOXA6, HPCA, HRH3, HSD17B2, HTR4, IAPP, IARS1, IDH2, IDS, IFNA7,
IFNA8, IGLV6-57, IGSF9B, IL25, IL2RG, IL36R, INHA, INSRR, IQGAP1, IQSEC2, ITSN1, JAK3, JPH2, KCNA6, KCNH6, KCNIP2, KCNJ4, KCNJ5, KCNQ3, KCNS1, KCTD20, KIR2DL4, KIR2DS3, LDOC1, LILRA5,
LINC01565, LOC100130741, LOC100131510, LOC100134713, LOC100272228, LOC100287387, LOC155060, LOC399904, LYZL6, LZTS1, MADD, MAP2K7, MAPK8IP2, MASP1, MAU2, MC1R, MC3R, MDFI, MECP2, MED20, MED22, MEP1A, MGC2752, MIER2, MRPS18A,
MRS2, MTNR1A, MTOR, MTRF1L, MUC3B, MUM1, MYH7, MYL4, NAGA, NEIL1, NEU3, NEUROD6, NHERF4, NOS1, NOVA2, NPFF, NPFFR1, NR0B2, NR2F6, NTN3, NTSR2, OCM2, OPRK1, OR10H3, OR12D2,
OR2B2, OR2F1, OR52A1, P2RY4, PACC1, PAK4, PAK5, PAPPA2, PAX3, PCDHA5, PCDHB17P, PDE12, PDE4A, PDE4C, PDE6G, PDX1, PFDN6, PIWIL2, PLA2G1B, PMEPA1, PNPLA2, PODNL1, PPL, PPP1R37, PPP2R5E,
PRAMEF10, PRAMEF12, PRLH, PRPH2, PTPRU, RAB3IL1, RAC1, RAD54L2, RAG2, RARS1, RASGRF1, RIOK3, RSU1, RTF1, RUSC2, S100A5, SCAI, SCNN1A, SDF2L1, SGK1, SHH, SIX5, SLC10A2, SLC17A7, SLC22A14,
SLC35E1, SLC39A9, SLC7A10, SMO, SNX3, SPIN1, SPIN2A, SPTB, SRF, SRP14, SRPK3, SYT5, TASL, TBX10, TBX6, TBXAS1, TCP10L, TF, THAP3, THRA, TMC5, TMEM74B, TMEM8B, TNIP3, TRHR,
TRIP11, TRMU, TRPM1, TTC12, TTC38, TTLL5, TUBA3C, TUBA3D, TUBBP5, UBA6, UNC13A, VCX2, VENTX, WHRN, YIPF4, ZBTB22, ZC3H7B, ZKSCAN3, ZKSCAN5, ZNF205-AS1, ZNF234, ZNF355P, ZNF613, ZNF768, ZNF778

Down-regulated or lower (300):
ABCA11P, ABCA12, ABCA7, ABCC6, ABCD4, ABCF2, ABHD10, ABHD14A, ACADVL, ACP2, ACSM1, ACVR1B, ADGRE1, ADM, AKR1B1, ALDH8A1, AMIGO2, ANTKMT, ANXA2, ANXA7, AP1G2, APOL6, APTX, ARID4B, ARL2,
ARPC5, ASAH1, ASIC1, ASIC2, ASPH, ASRGL1, ATG101, ATP5ME, ATP6AP1, ATP6V0A4, ATP8A2, AVL9, BCORL1, BMPR1B, BRIP1, BRWD1, BUB1, CAD, CAV1, CCDC85B, CCDC9, CCDC93, CCNK, CCNT2, CCT5,
CD81, CDKN2C, CEBPB, CENPA, CENPS, CENPT, CHRD, CKAP5, CLCN5, CLUHP3, CMA1, CNIH1, COLEC12, COX8A, CRY1, CYTH2, DBR1, DCTN2, DCTPP1, DDAH1, DDB2, DDX28, DDX47, DHX57, DIMT1,
DNM1, DOK4, DPYSL2, DR1, DYRK1A, EEF1A2, EIF2B1, ELK4, ENOPH1, ENPP1, EPB41L1, EVPL, EXOSC4, FAM168A, FARS2, FASTKD4, FBXL8, FMO6P, FNBP4, FPR2, FTSJ1, GAA, GALR2, GJA1, GLE1,
GLRX5, GRAP2, GRM4, GTF2H1, GUCA1B, HARS1, HDAC3, HEXIM1, HKDC1, HLCS, HNF1B, HNRNPDL, HSPA9, HUS1, IDH1, IER3, INCENP, ITGAE, ITGB5, KCNC2, KIF18A, KIF20B, KLRG1, KREMEN2, KRT23,
KRT81, KRTAP5-9, LANCL2, LDHB, LHX5, LIMD1, LMX1B, LOC254896, LOC81691, LSM3, LUC7L, LYPLA2P1, MAP6D1, MAX, MEX3C, MFN2, MIA2, MID1, MIR622, MLH1, MLST8, MLX, MNMIP1, MON2, MRE11,
MRPL13, MRPL28, MYOC, NAA16, NDUFA2, NDUFA9, NIF3L1, NIPSNAP1, NME1, NOC4L, NOP10, NOP14-AS1, NPHP4, NPTX2, NR1H2, NSL1, NSMAF, OGFOD2, OGG1, OR1A1, ORC2, OXA1L, P3H1, PAAF1, PABPN1,
PACS2, PADI3, PAK2, PALS1, PAPOLG, PC, PDGFRB, PDSS1, PEG10, PELI2, PEPD, PFKFB3, PFN1, PGAP6, PGGT1B, PIDD1, PLA2G3, PLEKHA5, PLK4, PLSCR4, PNMA2, POLR2D, POMT1, POP5, POU4F2,
PPP1R8, PRAF2, PRAMEF11, PRKCA, PRKY, PRM2, PROCR, PUF60, PYGL, RABL3, RAD51AP1, RAN, RBBP4, RBM5, RGCC, RGS9, RND3, RNF126, RNF141, RNFT2, RNMT, RPL39, RPS4Y1, RUVBL2, SCGB1D2,
SCGB2A1, SDC1, SELE, SEPHS1, SF3A3, SFRP5, SIL1, SLC17A5, SLC25A12, SLC25A37, SLC25A40, SLC2A1, SLC35B1, SLC38A1, SLC7A5, SMARCD1, SNRNP27, SNX19, SNX4, SP3, SPAG5, SPTBN1, SRSF3, SRSF7, SSTR1,
STAT5A, STK11, STOML2, STUB1, SYNE1, SYT1, TBC1D22B, THOC1, TIMELESS, TIMP1, TLK1, TLR6, TM7SF3, TM9SF4, TNKS, TOM1L2, TOP2A, TOP3A, TOR1A, TPI1, TRAF2, TRAPPC3, TRIM37, TTC22, TUBA8,
TUBGCP5, TXNIP, TYMS, UBASH3A, UBE2E1, UBR7, UCHL1, UQCC1, UROD, USP39, UTP20, VAC14, VDAC3, VIM, VPS26C, WDR43, WEE1, ZBTB7C, ZMYM4, ZNF174, ZNF282, ZNF408, ZNF518A, ZNHIT3, ZWINT

Set: SRPK1 knockdown 96h A549
